# LJP005 BT20 3H-roscovitine-10

Organism: Homo sapiens
Source: Enrichr library LINCS L1000 Chem Pert
Set type: genes differentially expressed after treatment with a drug or compound
Resource: https://clue.io/

Up-regulated or higher (24):
SERPINI1, NBL1, MXRA5, CHI3L2, COL6A2, ADIRF, TNFAIP6, SPON2, DPP4, RGCC, MGP, OLFM4, GSTM3, ADGRG6, TUBB2A, IL32, SOX9, TACSTD2, CCL20, EGFL6, COL3A1, TCIM, FSTL1, CREB1

Down-regulated or lower (7):
- TLE4 (TLE family member 4, transcriptional corepressor)
- SPRY2 (sprouty RTK signaling antagonist 2)
- CBR3 (carbonyl reductase 3)
- DDX3Y (DEAD-box helicase 3 Y-linked)
- GATA6 (GATA binding protein 6)
- AMIGO2 (adhesion molecule with Ig like domain 2)
- EIF5 (eukaryotic translation initiation factor 5)
